Organism: Homo sapiens
Source: Harmonizome dataset LINCS L1000 CMAP Signatures of Differentially Expressed Genes for Small Molecules
Set type: small molecule perturbation
Association: gene-small molecule associations by differential expression of gene following small molecule perturbation
Measurement: gene expression by L1000 assay

Increased expression (91):
- AP3S1 (adaptor related protein complex 3 subunit sigma 1)
- ITM2C (integral membrane protein 2C)
- CERS6 (ceramide synthase 6)
- AREG (amphiregulin)
- KRT8 (keratin 8)
- SEMA3C (semaphorin 3C)
- NTS (neurotensin)
- CD52 (CD52 molecule)
- TPM2 (tropomyosin 2)
- PEG3 (paternally expressed 3)
- PPFIBP1 (PPFIB scaffold protein 1)
- ADA2 (adenosine deaminase 2)
- RAG1 (recombination activating 1)
- SCG2 (secretogranin II)
- XIST (X inactive specific transcript)
- COL4A6 (collagen type IV alpha 6 chain)
- SERPINA1 (serpin family A member 1)
- DKK3 (dickkopf Wnt signaling pathway inhibitor 3)
- RTN1 (reticulon 1)
- ISYNA1 (inositol-3-phosphate synthase 1)
- RIDA (reactive intermediate imine deaminase A)
- MN1 (MN1 proto-oncogene, transcriptional regulator)
- COL11A1 (collagen type XI alpha 1 chain)
- CETN2 (centrin 2)
- CTSZ (cathepsin Z)
- TFPI2 (tissue factor pathway inhibitor 2)
- CYP4B1 (cytochrome P450 family 4 subfamily B member 1)
- CALM1 (calmodulin 1)
- BLNK (B cell linker)
- CADM1 (cell adhesion molecule 1)
- HLA-DQA1 (major histocompatibility complex, class II, DQ alpha 1)
- PPIB (peptidylprolyl isomerase B)
- DOK5 (docking protein 5)
- 1060P11.3
- IFT57 (intraflagellar transport 57)
- FBN2 (fibrillin 2)
- MUC16 (mucin 16, cell surface associated)
- IDH2 (isocitrate dehydrogenase (NADP(+)) 2)
- PEG10 (paternally expressed 10)
- PLAT (plasminogen activator, tissue type)
- GPX3 (glutathione peroxidase 3)
- MLF1 (myeloid leukemia factor 1)
- ZDHHC13 (zDHHC palmitoyltransferase 13)
- MDFIC (MyoD family inhibitor domain containing)
- NMU (neuromedin U)
- EGFL6 (EGF like domain multiple 6)
- CAV1 (caveolin 1)
- THBS2 (thrombospondin 2)
- H2BC5 (H2B clustered histone 5)
- TCIRG1 (T cell immune regulator 1, ATPase H+ transporting V0 subunit a3)
- HLA-DQB1 (major histocompatibility complex, class II, DQ beta 1)
- CRABP2 (cellular retinoic acid binding protein 2)
- CDH13 (cadherin 13)
- ADD3 (adducin 3)
- GLG1 (golgi glycoprotein 1)
- ALDH5A1 (aldehyde dehydrogenase 5 family member A1)
- GAS6 (growth arrest specific 6)
- SEPTIN2 (septin 2)
- YWHAZ (tyrosine 3-monooxygenase/tryptophan 5-monooxygenase activation protein zeta)
- MAN1A1 (mannosidase alpha class 1A member 1)
- EIF5A (eukaryotic translation initiation factor 5A)
- FZD6 (frizzled class receptor 6)
- EPAS1 (endothelial PAS domain protein 1)
- COMMD8 (COMM domain containing 8)
- EPCAM (epithelial cell adhesion molecule)
- UGP2 (UDP-glucose pyrophosphorylase 2)
- NQO1 (NAD(P)H quinone dehydrogenase 1)
- IL1R1 (interleukin 1 receptor type 1)
- IGFBP2 (insulin like growth factor binding protein 2)
- IFITM1 (interferon induced transmembrane protein 1)
- PON3 (paraoxonase 3)
- TUSC3 (tumor suppressor candidate 3)
- MDK (midkine)
- RGCC (regulator of cell cycle)
- SLC27A6 (solute carrier family 27 member 6)
- VTCN1 (V-set domain containing T cell activation inhibitor 1)
- ANXA1 (annexin A1)
- FGFR3 (fibroblast growth factor receptor 3)
- TP53I3 (tumor protein p53 inducible protein 3)
- CD9 (CD9 molecule)
- CLGN (calmegin)
- CLIC5 (CLIC family member 5)
- PSPH (phosphoserine phosphatase)
- TMSB15A (thymosin beta 15A)
- EREG (epiregulin)
- PRAME (PRAME nuclear receptor transcriptional regulator)
- ANXA4 (annexin A4)
- KRT19 (keratin 19)
- FGFR2 (fibroblast growth factor receptor 2)
- SDC2 (syndecan 2)
- INA (internexin neuronal intermediate filament protein alpha)

Decreased expression (227):
AURKA, HSPB8, NRN1, TNPO1, CLU, IRS2, ARPC5L, WEE1, SMG8, CNOT4, ZFP36L2, PPRC1, MAFB, ZNF263, HES1, DUSP4, LTF, RPS4Y1, JMJD6, SCGB2A2, DDX52, KIF2C, YTHDF1, MYLIP, RNMT,
FOXC1, TIMM22, NET1, RBM12, PATZ1, AMACR, PTGER4, LDLR, ZNF146, GRWD1, NRIP1, BAG5, YTHDF2, IMP3, FZD7, ZBTB11, INTS5, GATA2, CXCL8, FADD, MEPCE, MSMO1, MARCKS, ZBTB24, FRAT2,
MSH6, KLK11, PIK3R1, KRT14, KANK1, TBC1D4, NUP98, MAPK1IP1L, KAT6A, SCAF8, CREBBP, KLF4, MRFAP1L1, DUSP14, TSLIG3A, MAP2K3, SAR1A, SOX4, SUV39H1, TACSTD2, NUP62, KEAP1, GSPT2, MAPK6, ATP1B1,
CEP76, SPATA2, RRP1B, KPNA2, HMGCS1, PTRH2, TIMM13, AHR, DNAJA1, BCL6, TSPAN8, POLR1G, BASP1, FOXO3, SLC25A44, CSTF1, CITED2, FABP5, CDC25B, SFN, GOSR1, RGS2, UBAP2L, MED1, SACS,
CCNA2, ARL4A, S100A7, TM4SF1, MYC, DDX39A, KPNB1, CXCL1, ENC1, DEFB1, TUBB2A, NOTCH2, TRIM32, YRDC, RANBP6, ADO, RAB14, SRPRB, CCNF, TACC3, RAE1, CST1, TIPARP, BST2, KRT10,
RAPGEF2, DUSP6, NOTCH2NLA, PWP1, CHPT1, JADE1, HOXA10, TFB2M, KLF2, CHERP, ISG20L2, NOAZFP, SLC6A14, MCL1, NKX3-1, BTG1, CDCA4, ALKBH1, BLCAP, PDLIM5, DYRK1A, NOP16, SOX9, HEXIM1, CX3CR1,
RBM15, SNX11, TMPO, SERPINB5, RPL36AL, SNRK, GEMIN4, TLK2, UBE2S, PDZK1IP1, BRPF1, FASTKD5, SYNCRIP, AFG2B, HSPA1A, BAG3, CDR2, CBR3, PPM1D, DKK1, IER2, SLC7A1, BLM, RHOB, TBP,
ADRB2, UTP3, FKBP11, EIF4B, RIOX1, TMEM11, SOD2, TRIM27, DDX3Y, HSPA5, KDM2A, APOL2, GTF2B, SRSF2, RANBP2, CDC25A, AMD1, RBM14, HMOX1, FBXO11, NOP56, RNF111, GPATCH8, TSC22D2, TGFBR3,
SNRPE, PI3, DNAJB1, GPRC5A, TENT5A, PLK2, MAFF, WAPL, COIL, KIF20A, WDR82, TCN1, TXLNA, YTHDF3, RPP38, ACBD3, AQP3, ZC3H4, DUSP7, ELF1, KRT6B, TICAM1, GNAS, AKAP8, DNMT3B,
ZNF574, NRBF2

Set: BRD-K19220233_-666_PC3_6.0_h_10.0_um
